# Iodoacetic-Acid

Organism: Homo sapiens
Source: Enrichr library LINCS L1000 Chem Pert Consensus Sigs
Set type: genes differentially expressed after treatment with a drug or compound
Resource: https://maayanlab.cloud/sigcom-lincs/#/Download

Up-regulated or higher (243):
ABHD4, ACKR3, ADCY7, ADM, ADORA2B, AGAP1, AKR1B1, AKR1B10, AKR1C1, AKR1C2, AKR1C3, ALDH3A1, ALDOA, AP1S2, ARHGEF2, ATF3, ATF4, BAG3, BIRC2, BLVRB, BMP2, BMP6, CA2, CARTPT, CBR3,
CCDC86, CCL20, CCR1, CD163, CD300A, CD55, CD93, CDC42SE1, CDKN1A, CEBPB, CEBPG, CHORDC1, CHST1, CKM, CLEC7A, CLU, CMPK1, COL6A2, CRYAB, CST3, CTSB, CTSE, CXCL2, CXCL3, CXCL8,
DDIT3, DDIT4, DDX21, DENND1A, DEPP1, DNAJB4, DNAJB9, DUSP3, DUSP5, EGR1, EIF1, EIF2S2, EMP1, EPHA3, EPS8, F2RL1, FBXO11, FCGR2A, FHL1, FOSB, FOSL1, FOSL2, FOXF2, FTH1, FXYD3,
G6PD, GAB2, GABARAPL1, GADD45A, GALNT12, GCLC, GCLM, GDF15, GLUL, GNAS, GNG11, GPNMB, GPX2, GSTO1, GUCY1B1, HBEGF, HERPUD1, HIC2, HK2, HLA-B, HMGA1, HMOX1, HSPA1A, HSPA5, HSPA6,
HSPA8, HSPB7, HSPB8, HSPH1, ID1, IER5, IFI30, IFITM1, IFRD1, IGFBP6, IKZF1, IL1RN, IL6ST, IL7R, IMPA2, JCHAIN, JMJD6, JUN, KCMF1, KCNE4, KCNJ2, KCNK1, KLF2, KLF4, KLF5,
KLF6, KRT19, LARP6, LGR5, LMO4, LPAR6, LTF, LY86, LY96, LYZ, MAFB, MAFF, MAFG, MAP1LC3B, MAP4K4, MAPK6, MB, MCTP1, ME1, MLF1, MLLT11, MMP1, MMP10, MMP3, MPZL2,
MS4A4A, MS4A6A, MXI1, MYC, MYH2, MYL2, MYOT, NAMPT, NEU1, NFE2L2, NFIL3, NKX3-1, NQO1, NRGN, ODC1, OSER1, P4HA2, PAK1, PEA15, PFKFB3, PGD, PHLDA2, PIR, PLA2G2A, PLAC8,
PLAUR, PLIN2, PLK2, PLOD2, PMAIP1, PPP1R15A, PTP4A1, PTX3, PYGM, R3HDM4, RAB5IF, RAD23B, RAP2B, RGS4, RIT1, RLF, RRP12, RRS1, S100P, SCG5, SERPINA1, SERPINH1, SH3BGR, SIAH2, SLC16A1,
SLC2A3, SLC3A2, SLC44A4, SLC7A11, SLC7A8, SLN, SMAGP, SPP1, SQSTM1, STAM, STATH, STC1, STC2, STMN2, STX3, SV2B, SYNC, TALDO1, TBX3, TENT5A, TES, TGFBI, TKT, TMEM158, TMPRSS4,
TNFAIP3, TNFAIP6, TNFRSF12A, TNNC1, TNNT1, TPBG, TPM4, TSPAN7, TXNRD1, UCHL1, UGDH, VEGFA, XBP1, YAP1, YWHAH, ZFAND5, ZFP36, ZNF423

Down-regulated or lower (244):
PEG10 TPD52 DLD SNCAIP PLSCR4 NR2F2 IL11RA PBX3 TNFSF10 CILP SHCBP1 ARG1 FABP5 ACSF2 ATP6V1B1 NSDHL NFIB ELOVL2 COBL C7 CSRP1 RASL11B TXNIP TARP BPHL
FARP1 CTSG FAM111A TUBB2B ASCL1 KRT81 TNS3 IGF1 SLC25A1 ELANE IFI27 ZDHHC11 DEGS1 GATM RAB4A HOXA10 DTL CHD9 PLCG2 ALDOB AMIGO2 FBLN5 HOXC6 BBOX1 CAV2
NUAK1 STIMATE EHD3 NUP210 EPS8L2 LGR4 PILRB OGDHL STAT1 CCNE2 PTCH1 IVD KANK2 SRPX FABP4 ZNF185 ACTG2 EFHD1 PLAT LIG1 PRKCA MATN2 LSS CCP110 RBP1
SLF2 HERC2 PNN VAMP8 ZBTB20 TM7SF2 PAPSS1 EAF2 SC5D CST6 PALLD BPI SERPINB4 RAMP1 CCN1 ACAA1 NFATC3 WWTR1 CELF1 DOCK9 SLC35E2B IGFBP4 RXYLT1 ABAT SYT17
COL9A2 HIP1R UGT2B28 HOPX DIPK1A CYP3A5 FAM3C ADGRG6 COL3A1 MEIS1 DPYS BCHE KRT15 GEMIN4 BGN PCCA AZU1 ADD3 ALCAM MGLL MXRA5 MX1 ADARB1 ERG28 PCDH9
CBR4 LONP2 NOTCH2NLA SIGMAR1 RHOBTB3 PEBP1 ORC1 SCD CXCL12 DCAF7 ZFHX4 PDCD4 TAOK3 SLC75A1 HMGN3 CANT1 SEMA5A CUX2 CAST TMX4 CETN2 ADGRF5 ARHGEF10 MID1 HLTF
ENOPH1 MAMLD1 CNP GRAMD1C HACD2 EZR CRYBG1 TMEM63A SOBP PCNA SLC11A2 PRTN3 CNTN1 NR2F1 INHBB COL4A3 GRAMD2B APOD IFIT1 PODXL ZKSCAN1 SCNN1A NAV2 BASP1 AGRN
COL9A3 CTDSPL SMIM8 SERPINA5 PPP3CA RRP1B FGFR3 S100A7 NUSAP1 FBXO21 EMP2 MARCKS MYO5C MYH10 RTL8C ERBB2 OGN LPCAT1 DPEP1 GPM6A SLC1A1 CACNA1D NPIPB3 HPGD ISG15
TRPM4 GOLGA8A DEFB1 ATP6V0A4 AEBP1 GPD1L AIFM1 GALNT11 CDC25B CDC20 POLG2 SQLE NOTCH2 RASSF2 LAMB1 LIMA1 TFRC PARP2 ZBED5 SFRP1 CNDP2 RUNX1T1 PTGDS CPOX ATP6V0E2
IRS1 PEX11B SFRP4 RRM2 CDH1 GALT SGCE DAAM1 MAGED1 TAGLN WDR6 PWP1 TRIM14 QPCT NKTR LTA4H ANXA3 CAND1 CALD1
